Organism: Homo sapiens
Source: Enrichr library LINCS L1000 Chem Pert
Set type: genes differentially expressed after treatment with a drug or compound
Resource: https://clue.io/

Up-regulated or higher (46):
ABI2, ABL1, ACTG1, ALDH4A1, ALPG, ANAPC5, AP3S2, ASPN, ATF2, BEX4, CALU, CAPN9, CAPZB, CAV2, CD33, DIAPH1, DKFZP434A062, DTX2, ELOC, ETV2, FOXM1, GAPDH, GAR1, GPER1, GRIN1,
IFT122, IL6ST, JPT2, KBTBD11, KCNQ1, KRT31, LAX1, LSM14A, MAGI1, MEAK7, NRIP3, NRP2, PIK3R3, PPP1CA, PRP4K, PRPF18, PTBP2, TCF20, TRAM2, ZNF629, ZNHIT2

Down-regulated or lower (79):
- TXNL4B (thioredoxin like 4B)
- ERP44 (endoplasmic reticulum protein 44)
- DVL1 (dishevelled segment polarity protein 1)
- PSPH (phosphoserine phosphatase)
- SYNGR3 (synaptogyrin 3)
- CALU (calumenin)
- CRYGA (crystallin gamma A)
- STAT5B (signal transducer and activator of transcription 5B)
- REEP4 (receptor accessory protein 4)
- HNRNPH2 (heterogeneous nuclear ribonucleoprotein H2)
- CEBPE (CCAAT enhancer binding protein epsilon)
- FMO2 (flavin containing dimethylaniline monoxygenase 2)
- ACSBG1 (acyl-CoA synthetase bubblegum family member 1)
- DFFB (DNA fragmentation factor subunit beta)
- HS3ST1 (heparan sulfate-glucosamine 3-sulfotransferase 1)
- COL11A2 (collagen type XI alpha 2 chain)
- WASHC3 (WASH complex subunit 3)
- NREP (neuronal regeneration related protein)
- POLG2 (DNA polymerase gamma 2, accessory subunit)
- ABCC8 (ATP binding cassette subfamily C member 8)
- HAVCR1 (hepatitis A virus cellular receptor 1)
- NOP14-AS1 (NOP14 antisense RNA 1)
- ATP5MJ (ATP synthase membrane subunit j)
- APOOL (apolipoprotein O like)
- ADRA1A (adrenoceptor alpha 1A)
- ATG4B (autophagy related 4B cysteine peptidase)
- TNIP1 (TNFAIP3 interacting protein 1)
- BCR (BCR activator of RhoGEF and GTPase)
- CSF2RA (colony stimulating factor 2 receptor subunit alpha)
- IQSEC3 (IQ motif and Sec7 domain ArfGEF 3)
- SESN1 (sestrin 1)
- FKBP4 (FKBP prolyl isomerase 4)
- ESRRA (estrogen related receptor alpha)
- LINC01565 (long independently transcribed non-coding RNA 1565)
- SPDL1 (spindle apparatus coiled-coil protein 1)
- TENT4A (terminal nucleotidyltransferase 4A)
- NOS3 (nitric oxide synthase 3)
- PPIL2 (peptidylprolyl isomerase like 2)
- DNPH1 (2'-deoxynucleoside 5'-phosphate N-hydrolase 1)
- GFPT1 (glutamine--fructose-6-phosphate transaminase 1)
- ERAL1 (Era like 12S mitochondrial rRNA chaperone 1)
- ASIC2 (acid sensing ion channel subunit 2)
- SLC35F2 (solute carrier family 35 member F2)
- CD59 (CD59 molecule (CD59 blood group))
- CSNK1A1 (casein kinase 1 alpha 1)
- CACNA1I (calcium voltage-gated channel subunit alpha1 I)
- INHBE (inhibin subunit beta E)
- CENPS (centromere protein S)
- CENPC (centromere protein C)
- KNOP1 (lysine rich nucleolar protein 1)
- ICAM3 (intercellular adhesion molecule 3)
- RLBP1 (retinaldehyde binding protein 1)
- UBE3B (ubiquitin protein ligase E3B)
- CCL19 (C-C motif chemokine ligand 19)
- FAM149B1 (family with sequence similarity 149 member B1)
- UBE3C (ubiquitin protein ligase E3C)
- BSPRY (B-box and SPRY domain containing)
- GTF2E2 (general transcription factor IIE subunit 2)
- SH3BP5 (SH3 domain binding protein 5)
- PRKCQ (protein kinase C theta)
- TMEM258 (transmembrane protein 258)
- LDAH (lipid droplet associated hydrolase)
- RRP8 (ribosomal RNA processing 8)
- DPY19L2P2 (DPY19L2 pseudogene 2)
- BMP1 (bone morphogenetic protein 1)
- EHBP1 (EH domain binding protein 1)
- ZNF451 (zinc finger protein 451)
- BZW1 (basic leucine zipper and W2 domains 1)
- HNRNPH3 (heterogeneous nuclear ribonucleoprotein H3)
- HLA-DMA (major histocompatibility complex, class II, DM alpha)
- DTNA (dystrobrevin alpha)
- EPHA3 (EPH receptor A3)
- TBP (TATA-box binding protein)
- ETF1 (eukaryotic translation termination factor 1)
- FERMT2 (FERM domain containing kindlin 2)
- ADAMTS7 (ADAM metallopeptidase with thrombospondin type 1 motif 7)
- CDC40 (cell division cycle 40)
- CCL4 (C-C motif chemokine ligand 4)
- COMMD8 (COMM domain containing 8)

Gene set: CPC006 LOVO 6H-pp-110-22.2
